# CHRNB4

Organism: Homo sapiens
Source: Harmonizome dataset LINCS L1000 CMAP CRISPR Knockout Consensus Signatures
Set type: gene perturbation
Association: gene-gene associations by differential expression of gene A following perturbation of gene B
Measurement: gene expression by L1000 assay

cholinergic receptor, nicotinic, beta 4 (neuronal).  (NCBI Entrez Gene Database, 1143)

Increased expression (249):
CXCL14, FCGBP, AQP3, RGS5, GNAS, CD320, MMP12, OLFM4, LIMCH1, NES, OLFM1, SYNM, VWF, SPARCL1, LRP4, NLGN4X, MAGEA3, MTUS1, ITGA6, SELENOP, SERPINB5, A2M, MAOA, HEY1, SDC2,
FABP4, TNC, KCNJ2, FOXF1, DEFA5, REG1B, EDN3, KRT13, PTCH1, MAGEA12, CXADR, PCDH9, GNA11, CHN1, SUB1, PCDH17, ADAMDEC1, NELL2, MAB21L2, HMGB1, IGFBP2, SIK1, MUC2, TCIM, UCP2,
LGALS4, CDH5, TFPI, MAP2K6, SETBP1, ROBO1, CARMIL1, ZNF423, TBC1D31, CLCA1, PSD3, ACSL5, PBX1, NFIB, MECOM, DST, ASPH, REG3A, KRT20, DEFA6, MMP9, TUBB2A, SERPING1, RNPS1, GPRC5A,
SYBU, TFF1, CXCL1, GABRE, PLA2G2A, NUP85, S100P, CD163, HNRNPM, PIK3C2B, CNR1, SRGN, C1QB, CTSZ, MMP10, MYH11, MSX1, MCAM, GRIA2, C1QA, ENPP2, MEP1A, NRN1, SPRED2, PLAT,
SOX11, GNAQ, MGP, NTRK2, CAV1, ATRX, GPA33, REG1A, WDR7, STOM, HMGB2, SPINK4, C3, DAXX, TBX3, MEOX2, APOLD1, DES, LCP1, ACKR1, CCL21, CD93, PCSK1, SLC26A3, HNRNPR,
CDH17, ABCG2, DHRS11, FABP1, TCTN2, HNRNPA2B1, TIMP4, SLIT2, SPRY4, LGALS13, PRKDC, COL6A2, HSP90AA1, CTNNA2, ELP1, TRIP13, GLUL, C1S, TAF9B, KPNB1, AGAP1, RTN1, LIG1, RBBP4, MAB21L1,
CAPN6, TIMM17B, SLC39A8, CDC42EP4, COL15A1, CAV2, ISL1, GRK5, SRC, TCN1, ZNF532, PLTP, SKP2, TGFBR2, MET, BASP1, VPS28, NRXN3, RASIP1, FKBP5, CYP26B1, CCND1, TUBB2B, ACTG2, SPRY2,
SI, SERPINF1, CCNA2, DIO2, FAM13A, GPX2, PODXL, ABHD3, SPTBN1, CX3CL1, CCL19, SLC12A2, CD40, TFF3, TBC1D16, NR3C2, SCD5, TNKS, ETS2, SMC2, CHP2, PIR, MEN1, SLC7A11, ANP32E,
CNTN1, TSPAN3, COL6A1, DENND2D, MARCKS, ADAT1, TPD52, KLF4, DEK, ADORA2B, ABCC3, TRIM14, PCSK5, NUP153, ANOS1, FHL1, CXCL5, HSPB1, CALD1, RAPGEF5, KARS1, FCGRT, MUC4, EIF4G1, ARAP3,
PLEK2, HSPD1, PKIA, EDNRB, CNOT7, CSNK1A1, TRIM2, ASAP2, THBD, ADGRG2, GSDMB, CCN2, INSR, YWHAB, ASAP1, LUC7L3, CEACAM5, DDX5, SYNE2, KIF14, SMARCE1, ADH1B, KLF5, HSPA8

Decreased expression (250):
MICAL2, PDZK1IP1, NPIPB3, DNAJA3, ADO, VCAN, KLK5, THBS2, PHLDA1, ECM1, DCN, CHAC1, BTK, LRRC15, DHRS2, LCN2, SFRP4, SERPINB2, CRISP3, HBD, GUSBP3, UCHL1, ATP10A, TUFT1, MT1E,
CHI3L1, QPCT, ATP6V1D, LST1, EIF5A, FGFR1, ARG1, HOPX, IPO13, FOLR1, DEFB1, COMP, GULP1, EVI2A, ALB, APOBEC3G, PHLDA2, NOX4, TM7SF2, THBS1, FN1, RHOD, CD9, F5, COL9A2,
KLK11, CHIC2, INHBA, SNX7, MT1G, ITGAM, CEMIP, MAL, EPHX1, CRCT1, ZNF264, WT1, PDGFC, RRAGD, KLK7, KLK8, ENC1, CST6, ATP6V0E1, CX3CR1, GMPR, HAL, CTSD, GSTP1, S100A12,
MT1F, DCT, SUGCT, SULF1, FXYD2, TXNDC9, DDIT3, PTK2B, TPD52L1, VAMP8, FOSL2, ELOVL1, CRIP1, MOSPD1, GPX1, CKS2, GAS6, PYCARD, S100A14, CITED2, LGALS2, BICC1, STYXL1, EXOSC4, STEAP1,
VCAM1, RGS10, CXCL12, COQ8A, CRYAB, RAB29, GLS, STK38, MAGT1, CAPN3, VNN1, BEX4, ZNF91, AZGP1, RALA, ERBB4, LSP1, DSE, TNFSF4, HTRA1, KRCC1, ARMCX1, KLK6, EIF1AY, CCNB1IP1,
NAGK, SPINT1, NPC2, AMIGO2, POLR2L, CARHSP1, CRIP2, CYB5A, IL6R, SCG5, KDELR3, KLK10, CILP, VTCN1, ALDH2, TMEM63A, NXN, SH3TC1, NXF3, RAB3B, ITGBL1, SELPLG, EAF2, PAH, CLIC3,
SNCA, SCNN1A, CRISPLD2, COG7, SORT1, CD37, C21orf91, ATG101, TSLIG3A, CTSV, TMEM147, MAGEH1, IRF5, MAMLD1, CALB1, SYNE3, ATP8B1, TREM1, ARID4A, MLPH, NFE2, ZNF93, SLC38A2, KCNS3, MPHOSPH8,
COPE, DACT1, CALML5, BNC2, SLC15A2, ACP3, ACSM3, LAT2, NOTCH2NLA, PPIF, AGT, EPS8L1, MYRF, TGM1, CTSH, RWDD1, FHOD3, PLAU, HDAC9, AMH, GATA6, ALDH8A1, RNASE2, EPCAM, TLE4,
SHMT2, CLDN10, NDEL1, ZMAT3, MRPL33, COL10A1, BPHL, RIOK3, HSD17B11, DUSP11, GYPC, NRBF2, IRF7, PDGFRA, LAMTOR5, FLNB, ORC4, SERPINE2, PCP4, SNHG32, CDC42EP3, CLEC11A, EGR2, IL1R1, NCF1C,
GATC, CD300A, CEL, RPS5, ARHGAP22, CADM1, MT1HL1, ANXA9, AAMDC, RSL1D1, COX7A2L, KLK12, AHSG, RAP1GAP2, TNFRSF12A, RAP1A, MYB, GPX3, RPL10, NUPR1, NUDT4, CTSS, GALNT3, CYBB, TAX1BP3

Link: https://ncbi.nlm.nih.gov/gene/1143
